Organism: Mus musculus
Source: Enrichr library HDSigDB Mouse 2021
Set type: gene signatures collected for Huntington's disease research
Resource: https://www.hdinhd.org/

Genes (179):
Aadac Abcg5 Abcg8 Acbd5 Acot13 Acot4 Acot7 Acsm3 Actr6 Actr8 Adh7 Adi1 Afm Agmo Ak3 Alb Aldh2 Angel2 Ankra2 Ap4s1 Aplp2 Apoa2 Apoh Arl6ip6 Atad1
Atg3 Bbox1 Bche Bnip3 Brap Brca2 Cat Ccni Ccz1 Cept1 Cetn3 Cfl2 Chac2 Chic2 Chpt1 Cnbp Cnmd Cnn3 Cops2 Coq10a Creg1 Cyp27a1 Cyp2e1 Dclre1a Dhrs7
Dio3os Dmac2 Dnajc19 Dnase2b Dpp4 Dym Eef2 Eif1ax Eif2a Eif2ak1 Eif3e Eif4a2 Entpd5 Eny2 Esyt2 F13b Faf1 Fdx1 Fibin Fkbp3 Fnta Galm Gdi2 Ghr Gm773
Gne Gsto1 Gtpbp10 Hdc Hmgb1 Hmgn5 Hpgd Hsd11b1 Hsd17b13 Inmt Irf2 Ist1 Itm2b Kcnn2 Klhl21 L2hgdh Lrit2 Lypla1 Maf1 Maff Map1lc3b Mbd2 Me1 Mia2 Mme
Mpc2 Mrps35 Mtx2 Ndel1 Ndfip1 Ndfip2 Ngly1 Nipsnap2 Nr1i3 Nsmce4a Nudt19 Oaz1 Osbpl1a Pabpc1 Pde3b Pdk1 Peli1 Perp Pgm1 Pgrmc1 Phf14 Plekhf1 Plpp3 Pltp Pnpla2
Ppara Ppp1r3g Ppp2r2d Pts Rab11a Rab11fip2 Rab43 Rac1 Rbm7 Rbp4 Rdh14 Rdh16 Retreg2 Rexo5 Rgs16 Rilp Rnf128 Rnf13 Rnf130 Serbp1 Sftpa1 Sirt3 Slc10a1 Slc16a7 Slc25a16
Slc25a33 Slc2a2 Smad9 Sord Stbd1 Sugct Sumo1 Syap1 Synj2bp Tfam Tfb2m Tk1 Tmbim6 Tmem126b Tmem183a Tomm40l Tox Trit1 Txnip Ubap1 Ube2d3 Ube2r2 Ugt1a5 Umad1 Uox
Yipf4 Zcchc24 Zkscan1 Zpr1

Gene set: Liver RNA M41 Module (Lightsteelblue1) PMID26900923
Study: PMID:26900923
